Organism: Mus musculus
Source: Enrichr library SysMyo Muscle Gene Sets
Set type: genes differentially expressed in disease samples or models against controls
Resource: http://sys-myo.rhcloud.com/

Down-regulated or lower (100):
1810062O18Rik 2310022B05Rik Abracl Adcy5 Agpat3 Akap1 Alas1 Ankrd50 Apmap Arhgef19 AW209491 Bltp3a Ccdc69 Cited4 Clmp Clock Cmc2 Cmtm6 Col5a3 Crybg3 Cxxc5 Cyrib Dennd2b Desi2 Dlc1
Dot1l Dsc2 Duoxa2 Dysf Ehbp1 Eps15l1 Fblim1 Fbxw7 Fmn1 Gon4l Gpat3 Grip2 Hjv Hs3st1 Hs6st1 Katna1 Klhdc8a Klhl30 L3hypdh Lrrc3b Lynx1 Lzts1 Mamdc4 Mepe Metrnl
Miga2 Mmd Mmp15 Mrgprf Mrm2 Mtfp1 Myocd Naa40 Nr1d1 Pde4a Pigyl Plin5 Ppargc1b Pptc7 Prdm1 Rap1gap2 Rcor2 Rel Retnla Rrad Rxrg Sacs Sec24d Serhl Slc25a22
Slc25a42 Slc30a7 Slc31a1 Snx22 Sox4 Speer3 Spsb3 Strip2 Tfg Tmem25 Tmem268 Tmem51 Tmx1 Tnfaip2 Trim13 Tstd2 Tuba4a Ucp3 Usp38 Vstm4 Wdr6 Wsb1 Zfp24 Zfp422 Zfp706

Gene list: MGS1500 Murine ventricle Gata4 heterozygotes v WT GSE5500
Study: GSE5500
